Infertility due to azoospermia C1321542 mouse GSE3676 sample 151
Mus musculus, Enrichr library Disease Perturbations from GEO

Study: GSE3676
Set type: genes differentially expressed in disease samples or models against controls
Resource: http://www.ncbi.nlm.nih.gov/geo/

Up-regulated or higher (413):
Fkbpl, Mrfap1, Zfp105, Timm13, Slc2a3, Nup188, Ddx25, Trim27, Thumpd3, Mcm7, Adam2, Acbd6, Eef2, Tuba3a, Tmem259, Spout1, Zfp110, Hdgf, Trim28, Vps28, Rpl19, Scmh1, Mrpl24, Dvl1, Jagn1,
Srrt, Eif4a3, Tram1, Gstm2, Dnah8, Uqcrc2, Gpr12, Ghitm, Pnp, Nup62, Dynlt2a3, Psmd8, Fignl1, Rpl34, Pcid2, Pla2g12a, Bhmt, Trpc4ap, Rsph3b, Chd4, Phtf1, Mark2, Bsg, Fabp9, Nudt4,
Serinc3, Ubb, Pcdha12, Lrch4, Srpk1, Zp3r, Lmf1, Serf1, Srp14, Gsk3a, Tmem97, Rpl23a, Rela, Laptm4b, Arf5, Rps27rt, Prc1, Vps4a, Cks2, Agpat1, Cyth2, Selenbp2, Lrrc59, Rrp1, Ewsr1,
Rpl21, Sbno1, Arl6ip1, Rbm42, Aurka, Rps24, Gatd3a, Retreg2, Brap, Fyttd1, Ndufs2, Dnaja2, Carm1, Cirbp, Fkbp1a, Rnf166, Serpina3n, Cenpv, Matr3, Pabpc2, Vps37c, Slc3a2, Mrto4, Wbp11, Eif1b,
Ldha, Trnt1, Srsf9, Gtf2h1, Rpl6, Cog6, Ociad1, Ndufs5, Anxa2, Rpl37a, Arhgdib, Mcrip1, Uqcr10, Agt, Calm1, Cstpp1, Rps26, Sh2b3, Spata6, Fam107b, Cox7c, Gtf2b, Zwint, Arglu1, Rpl13,
Rps23, Acot7, Pcbp2, Tomm7, Pnpla2, Acly, Npm1, Gtpbp2, Phf7, Sct, Dpep3, Kat7, Eif2s1, Rpn2, Cd55b, Cyb5r3, Cox6a1, Hpcal1, Ndufv1, Crat, Cct7, Chrac1, Chfr, Pde8a, Haspin,
Gps1, Taf11, Rab11b, Ranbp3, Becn1, Eqtn, Ybx3, Cpe, Nelfa, Hspa5, Asns, Serpina3g, Arfgap2, Rps16-ps2, Hk1, Dcaf12, Cops3, Eif3c, Atxn7l3b, Ly6e, Gm2a, Capza1, Mrpl39, Nxt1, Hnrnpll,
Tubb6, Lcn2, Ppia, Rps6, Pih1d1, Guk1, Man2c1, App, Adissp, Psmd1, Hdac1, Mapk6, Ndufs6, Dpf2, Rsph1, Ptms, Krtap5-1, Trafd1, Spats2, Cox8c, Glrx3, Ubc, Stim1, Ddb1, Pigt,
Aldh1a1, Chchd3, Sprr2e, Ppa2, 2810025M15Rik, Eif3l, Gorasp2, Egln2, Mif4gd, Syngr4, Uqcrq, Mtfr1l, Mthfd2, Cnot1, Rex1bd, Ddhd1, Acyp1, Arf1, Ptpa, Grina, Sprtn, Mxd4, Fdft1, Ankrd13a, Abcf2,
Mzt2, Nphp1, Tbc1d1, Arhgap39, Itm2b, Efhd1, Pvalb, Adam5, Gng5, Morf4l1, Dcn, Stk40, Mir686, Znrd2, Gm4983, Dync1h1, Pabpc1, Snrpc, Ap3b1, Rpl7a, Calm2, Aco2, Ran, Ptdss2, U2af2,
Bcap29, Rps11, Chchd10, Ndufa7, Ndufb5, Pdcd2l, Dnajb2, Hint1, Cct3, Dnm1, Pfkm, Plbd1, Srp68, Elmod3, Surf4, Ube2s, Rpl39l, Actl7b, Rpa1, Fbxw5, Pisd, Snrpb, Mt2, Psmb7, Ggnbp1,
Yipf3, Jund, Atp6v0e2, Rp9, Alas1, Gm9292, Jmjd6, Ocel1, Igfbp6, Abhd16a, Sephs2, Lancl2, Chchd7, Zc3h14, Pdhb, Wbp2, Ddt, Vapa, Actg1, Rpl22l1, Ccnb2, 2310061I04Rik, Aimp1, Lamp1, Akr1b8,
1700097N02Rik, Uqcrc1, Sprr2b, Pcbp1, Adam3, Rps3, Slc22a21, Phf1, Ropn1l, Hspa2, Gtf2i, Ralgds, Rpl7, Sparc, Cdc20, Fbp1, Sf3a2, Pde6d, Hap1, Ybx1, Gnb2, Sidt2, Acr, Nras, Ndufc1,
Ldhc, Ywhab, Plpp1, Herc1, Gm10709, Gm14632, Dnajb6, Tnpo2, Uhrf1, Cxxc1, Hdlbp, Clptm1, Atp5f1a, Arl2bp, Kdm3a, Nudt3, Suclg1, Hsp90b1, Hadhb, Gnai3, Zmiz2, Epn2, Tspo, Tarbp2, Farsa,
Cct6b, Phospho2, Rpl5, Inpp5a, Tcp10a, Gstm1, Usp2, Pdha2, Isca1, Limk1, Nek2, Macf1, AU040320, Smc4, Srsf2, Abcf1, Rpl8, Eif3g, Fkbp4, Thap4, Snrnp25, Bscl2, Vrk3, Dmrtb1, H2-T18,
Tmsb10, Atp5c1-ps, Cd320, Sec16a, Nomo1, Gtf2a2, Tmem230, Adprh, Rps27a, Aamp, Tuba3b, Gm6570, Csde1, Pcyt2, Gm9222, Dnajb1, Elob, Gaa, Ift46, H2az1, Hgs, Me1, Copa, Tgif2, Rdh11,
Rps27, Kif9, Znhit1, Epn1, Thrap3, Smdt1, Pttg1, Clu, Akirin2, Rap1gap, Dxo, Lancl1, Fam50b

Down-regulated or lower (187):
2610042L04Rik, Abcc3, Abhd5, Actg2, Agpat3, Aif1, Akap1, Akap12, Akap4, Alad, Aldoa, Aldoart2, Amz2, Ap1m1, Aqp7, Atp1b3, Atp5mk, B9d1, Bag1, BC089491, BC100451, Cadm1, Capza3, Ccnd3, Cdc34,
Cdkn3, Chl1, Clec2m, Clpb, Cox6c, Csnk1g2, Cst8, Ctsl, Cul3, Cyb5r4, Cyp17a1, Ddx39b, Dhrsx, Dnajb13, Dnajb3, Dnajb4, Dnajb8, Dtnb, Dynll1, Eef1d, Ehmt2, Elof1, Eno1b, Ergic3, Fam98a,
Foxk1, Gabarap, Gapdhs, Git1, Gm15085, Gm15772, Gml, Gml2, Gpd2, Gpi1, Gpr27, Grin2b, Gsg1, Gstm5, Gsr, H2ac6, H2ax, H2bc22, Hat1, Hax1, Hmgb4, Hsp90aa1, Hspa1l, Hspa4l, Ift172,
Impdh2, Isyna1, Itgb1bp1, Bri3, Kcnn1, Kif23, Kif2c, Klk1b9, Krtcap2, Lrrfip2, Lypla1, Manf, Map1lc3a, Mea1, Meig1, Micos10, Mlf1, Mns1, Mrpl30, Psap, Mtf1, NAT6, Nelfe, Nf2, Nfkbib,
Nme6, Nmur1, Nop10, Nrdc, Nucleolin, Oaz3, Odf1, Odf2, Pacrg, Pcp2, Pdcd5, Pdzk1, Pdzk1ip1, Pecam1, Pgam2, Pgk2, Pgls, Phkg2, Pkm, Plin2, Plk3, Pmfbp1, Polr2l, Polr2m, Ppm1g,
Ppp2r2b, Prkar2a, Prkcd, Prm3, Prss39, Prss58, Cap1, Psma6, Psmb6, Ptp4a3, Rabac1, Rangap1, Rangrf, Rcc1, Reep6, Rnaseh2a, Rnf167, Rnf19b, Rpl36, Rpl41, Rps18-ps6, Rps3a1, Rundc3a, Sec23a, Sem1,
Sft2d1, Sgf29, Slc25a39, Smad6, Smap1, Smcp, Snrpd2, Sod1, Spa17, Spam1, Spmap2, Sqle, Srpk2, St6galnac2, Stard10, Stat4, Stom, Tax1bp1, Tcp11, Tmem250, Tnp1, Tnp2, Tpi1, Tpt1, Tsks,
Tssk1, Tssk2, Tuba1c, Tubb3, Ubl5, Ubr4, Ubxn11, Uqcrb, Uqcrh, Vars1, Vps35, Znrf4
